CPC006 RMGI 6H-dorsomorphin dihydrochloride-10.0
Homo sapiens, Enrichr library LINCS L1000 Chem Pert

Set type: genes differentially expressed after treatment with a drug or compound
Resource: https://clue.io/

Up-regulated or higher (62):
- ACAP1 (ArfGAP with coiled-coil, ankyrin repeat and PH domains 1)
- ADH5 (alcohol dehydrogenase 5 (class III), chi polypeptide)
- AMDHD2 (amidohydrolase domain containing 2)
- ANK2 (ankyrin 2)
- APBB2 (amyloid beta precursor protein binding family B member 2)
- AQP1 (aquaporin 1 (Colton blood group))
- ARHGAP35 (Rho GTPase activating protein 35)
- ARL6IP1 (ARL6 interacting reticulophagy regulator 1)
- ASRGL1 (asparaginase and isoaspartyl peptidase 1)
- BCLAF1 (BCL2 associated transcription factor 1)
- BNIP3L (BCL2 interacting protein 3 like)
- C11orf71 (chromosome 11 open reading frame 71)
- C6orf47 (chromosome 6 open reading frame 47)
- CCND3 (cyclin D3)
- CDHR1 (cadherin related family member 1)
- CDK13 (cyclin dependent kinase 13)
- CGREF1 (cell growth regulator with EF-hand domain 1)
- COL1A1 (collagen type I alpha 1 chain)
- COPS7A (COP9 signalosome subunit 7A)
- CPNE3 (copine 3)
- CTTN (cortactin)
- DAP (death associated protein)
- DCUN1D4 (defective in cullin neddylation 1 domain containing 4)
- DHRS12 (dehydrogenase/reductase 12)
- DYRK1B (dual specificity tyrosine phosphorylation regulated kinase 1B)
- EBF2 (EBF transcription factor 2)
- EMC7 (ER membrane protein complex subunit 7)
- EN1 (engrailed homeobox 1)
- ERLIN1 (ER lipid raft associated 1)
- FBXO38 (F-box protein 38)
- FMO2 (flavin containing dimethylaniline monoxygenase 2)
- FN1 (fibronectin 1)
- FOXO3 (forkhead box O3)
- GEMIN4 (gem nuclear organelle associated protein 4)
- GLRX3 (glutaredoxin 3)
- GNAI3 (G protein subunit alpha i3)
- GTF2E2 (general transcription factor IIE subunit 2)
- HADHB (hydroxyacyl-CoA dehydrogenase trifunctional multienzyme complex subunit beta)
- HCG4B (HLA complex group 4B)
- HNRNPM (heterogeneous nuclear ribonucleoprotein M)
- ICAM1 (intercellular adhesion molecule 1)
- ITFG2 (integrin alpha FG-GAP repeat containing 2)
- JPT2 (Jupiter microtubule associated homolog 2)
- KCNK1 (potassium two pore domain channel subfamily K member 1)
- KDM3A (lysine demethylase 3A)
- KPLCE (KPRP N-terminal and LCE C-terminal like protein)
- LDOC1 (LDOC1 regulator of NFKB signaling)
- NPHS1 (NPHS1 adhesion molecule, nephrin)
- NPHS2 (NPHS2 stomatin family member, podocin)
- NR0B1 (nuclear receptor subfamily 0 group B member 1)
- NR0B2 (nuclear receptor subfamily 0 group B member 2)
- OR10J1 (olfactory receptor family 10 subfamily J member 1)
- PGRMC1 (progesterone receptor membrane component 1)
- PHKB (phosphorylase kinase regulatory subunit beta)
- PIK3R3 (phosphoinositide-3-kinase regulatory subunit 3)
- PLSCR1 (phospholipid scramblase 1)
- PSD4 (pleckstrin and Sec7 domain containing 4)
- RAE1 (ribonucleic acid export 1)
- REX1BD (required for excision 1-B domain containing)
- TESK1 (testis associated actin remodelling kinase 1)
- WASHC3 (WASH complex subunit 3)
- ZNF862 (zinc finger protein 862)

Down-regulated or lower (61):
RBMS1 DCAF8 DNTTIP2 FSD1 IL1B CD28 DTX2 AGK HYAL4 ABR RAI14 CDC14B AOX1 GYG2 CLN3 DUSP7 GAS7 EPHA3 CES2 HTRA1 CTRB2 GNAQ CMKLR1 STX1A EIF4B
HLA-DRA PRDX6 MSX1 PAICS HGF TSPAN3 HTR5A ADD3 FBXO7 SCRN1 ENPP1 IGFBP1 CD81 MBNL1 BAZ2A KIF2A FXYD7 AAK1 ERVMER34-1 MDN1 CYCS TMEM230 ANKRD12 IL16 FOXF1
ITGA6 ADRA1A TRAM2 APMAP AP1M2 BIRC3 ITGA5 PKLR GET1 TGFBR2 ADSL
